# alpha-estradiol

Organism: Homo sapiens
Source: DSigDB
Evidence: expression signature from Connectivity Map microarrays

Up in MCF7 cells (1):
- EGR3 (early growth response 3)

Down in ssMCF7 cells (6):
SRD5A1, CLIP1, CREBZF, SAT1, MARCHF7, MBNL1
